Gene list: quinpirole-7481
Species: Homo sapiens
Database: Harmonizome dataset CMAP Signatures of Differentially Expressed Genes for Small Molecules
Set type: small molecule perturbation
Association: gene-small molecule associations by differential expression of gene following small molecule perturbation
Measurement: gene expression by microarray

Increased expression (98):
ISG20, IRF2BP1, SYNJ2, ITPKB, RHOQ, NOL6, VIPR2, CRTC1, ACSBG1, RGS4, MIIP, DMC1, KIF1A, KCNN1, FECH, TREX1, WDTC1, ZNF428, SLC15A1, TTLL5, MID1, SPN, FASTK, MYCNOS, NPIPB3,
SMARCD1, SLC46A3, PLXNB1, XDH, DGAT1, SEMA4G, TJAP1, KDELR3, NCOR2, KLK8, CELSR3, MATK, RAB30, RPL23, KAZN, BRCA2, NOX1, PPIL2, HLA-E, PCDHB13, C19orf73, PEX19, PIP4K2B, KATNB1, RELB,
KCNK12, TTC38, SEMA3B, MAP3K6, RPS4Y1, NUMA1, CHD3, TTLL3, SVIL, SOX4, IRF9, ALOX15, RB1, SLC2A9, MAGI2, AMPH, PBX2, BMP7, AP4S1, PIK3R2, TAX1BP1, OGFOD2, YY1, ZNF747, CDC42EP2,
MRNIP, PCNX1, RHPN1-AS1, DNAL4, SLC35C1, FLOT1, IFITM1, HK2, SLC7A8, RAB33A, MBOAT7, TMC7, DBF4B, CTDP1, CA5BP1, DNPEP, RAD54L2, SLC4A4, SIRT3, NRSN2, TLE4, RAB40C, COL5A1

Decreased expression (98):
ABHD17B AFF4 AP1S1 APH1A ASH1L ATP8B2 BAG4 BAGE BAX BBS10 BCL11B BCL9 BTF3P12 CBR3 CCNE1 CDK3 CERK CFD CHST8 CIDEC CLSPN CNNM4 DAPP1 DCAF13 DDIT3
DGKE DMTN DNAJA4 DNMT3A DYNC2H1 EFNA3 EMSY ERCC4 FAM184A FCHO1 GPR27 GPR87 GRAMD4 GSTT1 GTPBP2 GUCY1B2 GUSBP3 H2AC13 H2BC10 HDAC11 HINFP HIRA HMOX1 HPN HTRA1
IKZF5 IL17RA INCENP INSIG2 ITGA3 KRT86 LGALS3BP LMCD1 LSM14B LTBP2 MBTPS2 MRPL52 MYO1F NAB2 NACA2 NDST2 NUS1P3 OLFML3 PARP12 PIGZ RAB3IL1 RNF121 RNF126P1 RPAP2 SCAMP5
SCD5 SCHIP1 SCN1B SH2B3 SLC17A5 SMA4 SOX3 SUPT3H TEX30 THNSL1 TMPRSS4 TRAPPC11 UNC13B WDR4 WWC2 ZC3H12A ZCWPW1 ZFYVE16 ZNF184 ZNF250 ZNF32 ZNF480 ZNF557
